Organism: Homo sapiens
Source: Enrichr library LINCS L1000 Chem Pert
Set type: genes differentially expressed after treatment with a drug or compound
Resource: https://clue.io/

Up-regulated or higher (139):
AASS ABCA4 ACTG1 ACVR1 ADAM11 ADCY2 ADH5 ADSL AKR1B1 AKT1 AP2S1 APBA1 APBB2 APC2 APOE ARHGAP19 ARHGAP22 ARHGAP33 ARHGAP35 ASB4 ASRGL1 ATP2B3 B9D2 BBX BCLAF1
BIRC2 BRAP BRS3 C19orf53 CA4 CACNG4 CACNG5 CAPG CAPN10 CARMIL1 CCDC144A CCDC59 CCL25 CCR9 CD3E CDC42EP1 CDH3 CDK17 CDKN2D CENPS CEP72 CEP76 COLGALT2 COPZ2 CPD
CRTC3 CYP2W1 DCAF11 DGCR11 EIF5B EN1 ENDOU EPOR ERAL1 ERG ETV2 EZH2 FAIM FBXL12 FLJ42627 GADD45B GAPDH GHR GLP2R GNL2 GPR22 GRN GTF2H3 HAVCR1 HDAC6
HEBP1 HEMK1 HGD HLF HNF4G HNRNPAB HOMER2 HSD17B11 HTR3A HYMAI IGFBP1 IL27RA INF2 JMJD7 KAT7 KCNJ3 KIF5C LAP3 LIMCH1 MNAT1 MPC2 MPIG6B NEU2 NKAPD1 NOSIP
NPAT NPEPL1 NPY PAX4 PCDH7 PKP3 PLCE1 PLS1 PPP1R14B PRKAG2 PRY PTK2B RBM15B REEP4 RGS9 RHOV RNASET2 RPA1 RREB1 SIRT3 SLC14A2 SLC27A3 SMNDC1 SOX11 STIMATE
TANK TCP11L1 TGFB2 TLCD3A TM4SF1 TRIM13 UBE2C UBQLN2 UTP14A UTP25 VWA7 ZC3H7B ZNF148 ZNF512B

Down-regulated or lower (51):
ACOT7 ADAMTS2 ADO AIMP2 AMDHD2 APPBP2 ARHGDIB ARHGEF40 ASB1 ATP5MG ATP5MJ CASP3 CD47 CD86 CEBPB CIC CNIH1 COPB2 CYP1A1 DAXX DCAF8 DEGS1 DHRS2 EGFR EIF4G1
ELMO1 FERMT2 FNTB GFI1B GNA12 GPR25 GZMH H2AC8 HGF HOXD3 HROB HSPH1 LHCGR LSR MELK NPRL2 ODR4 OXCT1 P4HA2 RPN1 SESN1 STAT5B TLE1 UBE2L6 ZMYM2
ZNF862

Gene list: CPC012 A375 6H-vu0410183-2-10.0
